Organism: Homo sapiens
Source: Harmonizome dataset Tahoe Therapeutics Tahoe 100M Perturbation Atlas
Set type: drug perturbation
Association: gene-drug perturbation associations by differential expression of gene following drug perturbation
Measurement: gene expression by RNA-seq

Increased expression (100):
- RPL3 (ribosomal protein L3)
- SPAG9 (sperm associated antigen 9)
- TSC22D2 (TSC22 domain family member 2)
- SUPT5H (SPT5 homolog, DSIF elongation factor subunit)
- HSP90AB1 (heat shock protein 90 alpha family class B member 1)
- ZFAND3 (zinc finger AN1-type containing 3)
- KDM3A (lysine demethylase 3A)
- FNDC3B (fibronectin type III domain containing 3B)
- THBS1 (thrombospondin 1)
- HDAC9 (histone deacetylase 9)
- MYH9 (myosin heavy chain 9)
- IMMP2L (inner mitochondrial membrane peptidase subunit 2)
- PABPC1 (poly(A) binding protein cytoplasmic 1)
- HNRNPA2B1 (heterogeneous nuclear ribonucleoprotein A2/B1)
- APP (amyloid beta precursor protein)
- HNRNPA1 (heterogeneous nuclear ribonucleoprotein A1)
- HNRNPDL (heterogeneous nuclear ribonucleoprotein D like)
- SAMD4A (sterile alpha motif domain containing 4A)
- MAP4K4 (mitogen-activated protein kinase kinase kinase kinase 4)
- NFKBIA (NFKB inhibitor alpha)
- CANX (calnexin)
- HSPA9 (heat shock protein family A (Hsp70) member 9)
- SETD5 (SET domain containing 5)
- HNRNPU (heterogeneous nuclear ribonucleoprotein U)
- ADAM9 (ADAM metallopeptidase domain 9)
- HNRNPH3 (heterogeneous nuclear ribonucleoprotein H3)
- LDHA (lactate dehydrogenase A)
- SLC38A2 (solute carrier family 38 member 2)
- JMJD1C (jumonji domain containing 1C)
- DSCAM (DS cell adhesion molecule)
- PPP3CA (protein phosphatase 3 catalytic subunit alpha)
- SRP54 (signal recognition particle 54)
- APLP2 (amyloid beta precursor like protein 2)
- SF3B1 (splicing factor 3b subunit 1)
- PPP4R1 (protein phosphatase 4 regulatory subunit 1)
- ZNF217 (zinc finger protein 217)
- EEF2 (eukaryotic translation elongation factor 2)
- RBM39 (RNA binding motif protein 39)
- UPP1 (uridine phosphorylase 1)
- PCBP2 (poly(rC) binding protein 2)
- RAPGEF2 (Rap guanine nucleotide exchange factor 2)
- DNAJC5 (DnaJ heat shock protein family (Hsp40) member C5)
- CSDE1 (cold shock domain containing E1)
- KMT2E (lysine methyltransferase 2E (inactive))
- CALR (calreticulin)
- LHFPL6 (LHFPL tetraspan subfamily member 6)
- NCKAP1 (NCK associated protein 1)
- ZNF292 (zinc finger protein 292)
- ENAH (ENAH actin regulator)
- ANKRD33B (ankyrin repeat domain 33B)
- TRIO (trio Rho guanine nucleotide exchange factor)
- DDX3X (DEAD-box helicase 3 X-linked)
- RERE (arginine-glutamic acid dipeptide repeats)
- STAG2 (STAG2 cohesin complex component)
- TPM3 (tropomyosin 3)
- PDS5B (PDS5 cohesin associated factor B)
- MEMO1 (mediator of cell motility 1)
- MYO10 (myosin X)
- SET (SET nuclear proto-oncogene)
- TRA2A (transformer 2 alpha homolog)
- ATP5F1B (ATP synthase F1 subunit beta)
- CDC14A (cell division cycle 14A)
- ZEB2 (zinc finger E-box binding homeobox 2)
- STRN3 (striatin 3)
- PGAP1 (post-GPI attachment to proteins inositol deacylase 1)
- MB21D2 (Mab-21 domain containing 2)
- CHD1 (chromodomain helicase DNA binding protein 1)
- TCP1 (t-complex 1)
- RBM33 (RNA binding motif protein 33)
- MED13L (mediator complex subunit 13L)
- BRD2 (bromodomain containing 2)
- RPS4Y1 (ribosomal protein S4 Y-linked 1)
- AARS1 (alanyl-tRNA synthetase 1)
- POLR2B (RNA polymerase II subunit B)
- NCOR2 (nuclear receptor corepressor 2)
- FIP1L1 (factor interacting with PAPOLA and CPSF1)
- COTL1 (coactosin like F-actin binding protein 1)
- PICALM (phosphatidylinositol binding clathrin assembly protein)
- CDC73 (cell division cycle 73)
- DYRK1A (dual specificity tyrosine phosphorylation regulated kinase 1A)
- ITGAV (integrin subunit alpha V)
- NPM1 (nucleophosmin 1)
- SRRM2 (serine/arginine repetitive matrix 2)
- PTPN12 (protein tyrosine phosphatase non-receptor type 12)
- SYT1 (synaptotagmin 1)
- VAPA (VAMP associated protein A)
- CCNL1 (cyclin L1)
- SPTBN1 (spectrin beta, non-erythrocytic 1)
- FAM171B (family with sequence similarity 171 member B)
- NONO (non-POU domain containing octamer binding)
- MLLT10 (MLLT10 histone lysine methyltransferase DOT1L cofactor)
- MCL1 (MCL1 apoptosis regulator, BCL2 family member)
- PDIA6 (protein disulfide isomerase family A member 6)
- XPO1 (exportin 1)
- TARS1 (threonyl-tRNA synthetase 1)
- STT3B (STT3 oligosaccharyltransferase complex catalytic subunit B)
- FNBP1L (formin binding protein 1 like)
- YWHAE (tyrosine 3-monooxygenase/tryptophan 5-monooxygenase activation protein epsilon)
- WDR43 (WD repeat domain 43)
- RANBP9 (RAN binding protein 9)

Decreased expression (100):
- CADM2 (cell adhesion molecule 2)
- VIM (vimentin)
- CDH6 (cadherin 6)
- ERBB4 (erb-b2 receptor tyrosine kinase 4)
- COL11A1 (collagen type XI alpha 1 chain)
- ACTG1 (actin gamma 1)
- PCLO (piccolo presynaptic cytomatrix protein)
- PCDH9 (protocadherin 9)
- FOXP2 (forkhead box P2)
- GAPDH (glyceraldehyde-3-phosphate dehydrogenase)
- TMSB10 (thymosin beta 10)
- HSPA5 (heat shock protein family A (Hsp70) member 5)
- TENM3 (teneurin transmembrane protein 3)
- MEIS2 (Meis homeobox 2)
- RPLP1 (ribosomal protein lateral stalk subunit P1)
- RPS16 (ribosomal protein S16)
- PEG10 (paternally expressed 10)
- GPC3 (glypican 3)
- NUCKS1 (nuclear casein kinase and cyclin dependent kinase substrate 1)
- CDH10 (cadherin 10)
- PFN1 (profilin 1)
- RBMS3 (RNA binding motif single stranded interacting protein 3)
- ADGRL2 (adhesion G protein-coupled receptor L2)
- MARCKS (myristoylated alanine rich protein kinase C substrate)
- SMYD3 (SET and MYND domain containing 3)
- ARL6IP1 (ARL6 interacting reticulophagy regulator 1)
- PARD3B (par-3 family cell polarity regulator beta)
- AK1 (adenylate kinase 1)
- RALGAPA1 (Ral GTPase activating protein catalytic subunit alpha 1)
- HCN1 (hyperpolarization activated cyclic nucleotide gated potassium channel 1)
- DPYD (dihydropyrimidine dehydrogenase)
- HMGA2 (high mobility group AT-hook 2)
- RAD51B (RAD51 paralog B)
- NPAS3 (neuronal PAS domain protein 3)
- TPT1 (tumor protein, translationally-controlled 1)
- RPS8 (ribosomal protein S8)
- RPS24 (ribosomal protein S24)
- PPDPF (pancreatic progenitor cell differentiation and proliferation factor)
- GNB1 (G protein subunit beta 1)
- PRKD1 (protein kinase D1)
- PBX3 (PBX homeobox 3)
- SNX6 (sorting nexin 6)
- TMTC2 (transmembrane O-mannosyltransferase targeting cadherins 2)
- RPS19 (ribosomal protein S19)
- SEMA3C (semaphorin 3C)
- ZNF385D (zinc finger protein 385D)
- TOP2A (DNA topoisomerase II alpha)
- COL5A2 (collagen type V alpha 2 chain)
- PAICS (phosphoribosylaminoimidazole carboxylase and phosphoribosylaminoimidazolesuccinocarboxamide synthase)
- CTNNA3 (catenin alpha 3)
- HMGB1 (high mobility group box 1)
- ARHGAP15 (Rho GTPase activating protein 15)
- BPTF (bromodomain PHD finger transcription factor)
- RPL35A (ribosomal protein L35a)
- RPS21 (ribosomal protein S21)
- DMD (dystrophin)
- RPLP0 (ribosomal protein lateral stalk subunit P0)
- MDK (midkine)
- TMEM165 (transmembrane protein 165)
- CLASP2 (cytoplasmic linker associated protein 2)
- LIN28B (lin-28 RNA binding posttranscriptional regulator B)
- YWHAB (tyrosine 3-monooxygenase/tryptophan 5-monooxygenase activation protein beta)
- NFE2L2 (NFE2 like bZIP transcription factor 2)
- RPS2 (ribosomal protein S2)
- CDK12 (cyclin dependent kinase 12)
- PSMA7 (proteasome 20S subunit alpha 7)
- SPIDR (scaffold protein involved in DNA repair)
- DCBLD2 (discoidin, CUB and LCCL domain containing 2)
- HS3ST5 (heparan sulfate-glucosamine 3-sulfotransferase 5)
- RPL34 (ribosomal protein L34)
- SLC30A8 (solute carrier family 30 member 8)
- SGO2 (shugoshin 2)
- LOC102724023 (glutamine amidotransferase class 1 domain containing 3B)
- EGLN3 (egl-9 family hypoxia inducible factor 3)
- HSPB1 (heat shock protein family B (small) member 1)
- RPL30 (ribosomal protein L30)
- GPATCH8 (G-patch domain containing 8)
- RPS6 (ribosomal protein S6)
- PCYOX1 (prenylcysteine oxidase 1)
- ZNF638 (zinc finger protein 638)
- ADGRV1 (adhesion G protein-coupled receptor V1)
- RPL38 (ribosomal protein L38)
- METAP2 (methionyl aminopeptidase 2)
- PNRC1 (proline rich nuclear receptor coactivator 1)
- VCL (vinculin)
- SOX2 (SRY-box transcription factor 2)
- VDAC1 (voltage dependent anion channel 1)
- CSMD3 (CUB and Sushi multiple domains 3)
- RACK1 (receptor for activated C kinase 1)
- RPL31 (ribosomal protein L31)
- TNRC6B (trinucleotide repeat containing adaptor 6B)
- POU3F2 (POU class 3 homeobox 2)
- PRELID2 (PRELI domain containing 2)
- ADNP (activity dependent neuroprotector homeobox)
- WDR70 (WD repeat domain 70)
- AGTPBP1 (ATP/GTP binding carboxypeptidase 1)
- USH2A (usherin)
- ROBO1 (roundabout guidance receptor 1)
- ZFPM2 (zinc finger protein, FOG family member 2)
- CDH19 (cadherin 19)

Set: Dihydroartemisinin_NCI-H661
Dihydroartemisinin perturbation in NCI-H661 cell line (Tahoe Therapeutics)
